Set: GSE210580_5_v_2_rag2_mouse
Species: Mus musculus (genes given as human orthologs)
Database: Harmonizome dataset RummaGEO Gene Perturbation Signatures
Description: microglia control pair cerebral cortex rag2 sex male vs astrocyte ko pair cerebral cortex rag2 / sex male (RummaGEO, )
Study: GSE210580
Link: https://rummageo.com/term-search?q=GSE210580
Set type: gene perturbation
Association: gene-gene perturbation associations by differential expression of genes across RNA-seq samples from NCBI GEO
Measurement: gene expression by RNA-seq

Decreased expression (1125):
ABCA9, ABCB1, ABCC3, ABI3, ABL2, ACBD3, ACOD1, ACOX3, ACP2, ACSL5, ACTB, ACTG1, ACTR2, ACTR3, ACVRL1, ADAM15, ADAM17, ADAP2, ADGRE1, ADRB2, AFF4, AFP, AHNAK, AIF1, AIM2,
AKAP13, AKNA, AKR1A1, AKR1B1, ALAS1, ALOX5, ALOX5AP, AMZ1, ANKRD13A, ANKRD33B, ANKRD44, ANXA3, ANXA7, APBB1IP, APOA2, APOBEC1, APOBR, ARAP3, ARCN1, ARF6, ARHGAP22, ARHGAP25, ARHGAP27, ARHGAP30, ARHGAP45,
ARHGAP9, ARHGDIA, ARHGDIB, ARHGEF6, ARID3A, ARID3B, ARIH2, ARL4C, ARL5C, ARMC3, ARMC7, ARPC1B, ARPC2, ARPC4, ARPC5, ARRB2, ARVCF, ASB2, ASTL, ATF3, ATF4, ATG16L2, ATOSB, ATP13A3, ATP2B1,
ATP6V0B, ATP6V0C, ATP6V1A, ATP6V1B2, ATP6V1C1, ATP7B, ATP8A2, AZIN1, B2M, B3GALNT1, B4GALT1, B4GALT5, BANK1, BASP1, BATF, BATF3, BAZ1A, BCL10, BCL2L1, BCL2L11, BCL3, BCOR, BEST1, BID, BIN1,
BIRC2, BLNK, BRD2, BRI3, BRIP1, BST2, BTAF1, BTG1, BTK, C16orf54, C1orf54, C1QA, C1QB, C1QC, C3AR1, C5AR1, C6orf62, C9orf72, CACNA1S, CACNB2, CACUL1, CALHM6, CAMK1, CAMKK2, CAP1,
CAPG, CAPN3, CAPZA1, CAPZA2, CAPZB, CARD19, CASP8, CASS4, CAST, CCDC88B, CCDC93, CCL2, CCNL1, CCNT1, CCR7, CD101, CD14, CD164, CD180, CD22, CD244, CD300A, CD300LB, CD33, CD34,
CD37, CD44, CD5, CD52, CD53, CD68, CD72, CD74, CD79B, CD80, CD82, CD83, CD84, CD86, CD9, CDC37, CDH23, CDK12, CDK13, CDK5R1, CDK6, CDKN1A, CDT1, CEBPA, CEBPB,
CEBPG, CEP85, CERS6, CFAP74, CFH, CFL1, CFLAR, CGAS, CHD1, CHD2, CHST15, CIC, CLCF1, CLEC4D, CLEC4E, CLEC5A, CLEC7A, CLIC1, CLIP2, CLN8, CLTA, CLTC, CMKLR1, CMTM3, CMTM6,
CMTM7, CNDP2, COL15A1, COL27A1, COLGALT1, CORO1A, CORO1B, CORO2A, COTL1, CREB1, CREB5, CREG1, CRYBA4, CRYBB1, CSF1, CSF1R, CSF2RB, CSF3R, CSK, CSMD3, CSRNP1, CST7, CSTB, CTDP1, CTSA,
CTSB, CTSC, CTSD, CTSH, CTSS, CTSZ, CTTNBP2NL, CX3CR1, CXCL16, CXCR5, CXorf65, CYB561A3, CYBA, CYBB, CYFIP1, CYRIB, CYTH4, DAB2, DAGLB, DAPP1, DBNL, DDX21, DDX5, DDX6, DENND1C,
DENND4A, DENND4B, DEPP1, DGKD, DIAPH2, DNAJB13, DNAJC13, DNASE2, DOCK10, DOCK2, DOCK8, DOK1, DONSON, DOT1L, DSE, DTX3L, DTX4, DUSP1, DUSP2, DUSP3, DUSP5, DUSP7, DYRK2, DYRK4, EAF1,
EBI3, ECSCR, EDEM1, EDN1, EEF1A1, EEIG2, EFHD2, EGR1, EGR2, EHBP1L1, EHD1, EHD4, EIF3A, EIF4A1, EIF5, EIF6, ELF1, ELF2, ELF4, ELK3, ELL2, ELMO1, EML4, EMP3, ENG,
ENTPD1, EPB41L2, EPHA2, EPSTI1, ERO1B, ERP27, ERP29, ETF1, ETS1, ETS2, ETV3, ETV6, EVI2A, EXOC5, F11R, FAM91A1, FAS, FAU, FBLIM1, FBRS, FBXO40, FBXW11, FCER1G, FCGR1A, FCRL2,
FERMT3, FES, FGD2, FGD3, FGL2, FHAD1, FHL3, FHOD1, FILIP1L, FLI1, FLNA, FLVCR1, FMNL1, FMNL3, FNIP1, FNIP2, FOSB, FOSL1, FOSL2, FPR1, FRRS1, FSCN1, FTL, FURIN, FUS,
FYB1, G3BP1, GAB2, GABPB1, GADD45B, GALNT10, GALNT7, GAS2L3, GATAD2A, GBGT1, GCH1, GCNT1, GDPD3, GFM2, GGT5, GGTA1, GIT2, GLA, GLIPR1, GLRX, GMFG, GMIP, GNA13, GNA15, GNG10,
GNG2, GNGT2, GNL3, GNS, GOLM1, GP9, GPATCH2L, GPR132, GPR137B, GPR157, GPR183, GPR65, GPR84, GPX1, GRAMD1A, GRB2, GRIPAP1, GRK2, GRN, GSDMD, GSE1, GUSB, H3-3B, HAVCR2, HCAR2,
HCK, HCLS1, HDLBP, HEATR5A, HERPUD1, HEXA, HEXB, HIF1A, HILPDA, HIPK3, HK2, HK3, HLA-DMA, HLA-DOA, HLA-DQA1, HMGA1, HMOX1, HNRNPA1, HNRNPF, HPGD, HPGDS, HPN, HPS3, HPS4, HSPA5,
HVCN1, ICAM1, ICOS, ICOSLG, IER3, IER5, IFI30, IFNAR2, IFNB1, IFNGR1, IFNGR2, IFRD1, IFTAP, IGF2BP2, IGFBP4, IGSF6, IK, IKZF1, IL10RA, IL10RB, IL12RB2, IL13RA1, IL17RA, IL1B, IL1R2,
IL21R, IL27, IL2RG, IL36R, IL4R, IL6R, IL6ST, IL7R, INPP4B, INPP5D, INSYN2B, INTS12, IPO7, IQGAP1, IRAG2, IRAK2, IRF4, IRF5, ISYNA1, ITGA5, ITGA9, ITGAM, ITGAX, ITGB2, ITGB5,
ITM2B, ITPR3, ITPRIPL2, IVNS1ABP, JAK1, JAK2, JAK3, JDP2, JMJD1C, JUNB, JUND, KANSL1, KANSL1L, KATNA1, KCNK13, KCNK6, KCTD12, KDM6B, KDM7A, KIAA2013, KLF10, KLF2, KLF6, KLHL6, KPNA4,
KRAS, LACC1, LAG3, LAPTM5, LASP1, LCP1, LCP2, LGALS3, LGALS9, LGMN, LIMD2, LIPH, LITAF, LMNA, LMO2, LONRF1, LOX, LPCAT2, LPIN2, LPL, LPXN, LRCH1, LRCH4, LRRC18, LRRC25,
LRRC3, LRRC59, LRRFIP1, LRRK1, LSP1, LTB, LY6E, LY86, LY9, LYL1, LYN, LYSET, M6PR, MAB21L3, MAFB, MAFF, MAFG, MAFK, MALT1, MAML1, MAN1A1, MAN2B1, MAN2B2, MANF, MAP2K3,
MAP3K1, MAP3K11, MAP3K14, MAP3K2, MAP3K8, MAPK6, MAPKAPK2, MAPKAPK3, MARCKS, MARCKSL1, MATCAP1, MBNL1, MCL1, MCTP1, MED11, MEF2A, MEF2C, MEF2D, MEFV, MEIS3, MEOX1, MEX3C, MFNG, MFSD1, MFSD12,
MGAT4A, MGAT4B, MIDEAS, MKNK1, MKNK2, MLPH, MLXIPL, MOB1A, MOB3A, MPG, MRC1, MS4A4A, MSN, MSS51, MTA2, MTCL2, MTDH, MTHFS, MTMR12, MTMR14, MVP, MYADM, MYADML2, MYBPC3, MYC,
MYD88, MYH9, MYLIP, MYMK, MYO18B, MYO1B, MYO1C, MYO1F, MYO1G, MYO9B, N4BP1, N4BP2L1, NAA50, NAB2, NABP1, NARS1, NCF1, NCF2, NCF4, NCKAP1L, NCKAP5L, NCOA3, NDEL1, NES, NEURL3,
NFAM1, NFATC1, NFATC2, NFE2L2, NFKB1, NFKB2, NFKBIA, NFKBIB, NFKBID, NFKBIZ, NFYA, NHLRC3, NIBAN1, NIBAN2, NINJ1, NKTR, NLRP1, NOD1, NPC2, NPNT, NRP2, NRROS, NUAK1, NUAK2, NUCLEOLIN,
NUMB, NUP62, NUP98, OCSTAMP, OLFM4, OLFML3, OPTN, ORAI2, OSBPL8, OSM, OTUD1, OTULINL, P2RX7, P2RY12, P2RY13, P2RY6, P3H2, PABPC1, PACC1, PACSIN2, PALD1, PAN3, PARP14, PARVG, PATL1,
PBDC1, PCBP1, PCF11, PCNA, PDE3B, PDGFA, PDGFB, PEG10, PELI1, PFKFB3, PFN1, PHYHD1, PICALM, PIEZO1, PIK3AP1, PIK3CB, PIK3CD, PIK3CG, PIK3R5, PILRA, PIM1, PIP5K1C, PITPNA, PKN1, PLA2G15,
PLAGL2, PLAU, PLAUR, PLCB2, PLCG2, PLCL2, PLD1, PLD4, PLEK, PLEKHA2, PLEKHO1, PLEKHO2, PLIN2, PLPBP, PLXDC1, PLXDC2, PLXNA4, PLXNB2, PMAIP1, PMEPA1, PMP22, POLDIP3, POSTN, POU2F2, PPFIA4,
PPM1H, PPP1R11, PPP1R12A, PPP1R15A, PPP1R18, PPP4C, PPRC1, PRAG1, PRCP, PRDM1, PRKAB1, PRKAB2, PRKCD, PRKCH, PRKX, PRMT2IP, PROS1, PRPF38B, PRPS1L1, PSD4, PSMB8, PTAFR, PTBP1, PTBP3, PTCHD1,
PTGER4, PTGS1, PTK2B, PTP4A2, PTPN1, PTPN18, PTPN2, PTPN23, PTPN6, PTPRC, PTPRJ, PTPRO, PWWP2B, PXDC1, PXN, RAB11FIP1, RAB11FIP5, RAB1A, RAB20, RAB27A, RAB32, RAB39A, RAB3IL1, RAB43, RAB7B,
RAB8B, RABGEF1, RAC2, RACK1, RALB, RAP1B, RAP2C, RAPGEF2, RAPGEF5, RAPGEF6, RAPH1, RASA4, RASAL3, RASGEF1B, RASGRP3, RASSF4, RASSF5, RAVER1, RBBP6, RBBP8, RBM25, RBM3, RBM38, RBM39, RBM47,
RBPJ, RBPMS, RCAN1, RCC2, RCSD1, REL, RELA, RELB, RENBP, RESF1, RFX1, RGL1, RGS1, RGS10, RGS2, RHOB, RHOBTB1, RHOC, RHOG, RHOH, RILPL2, RIN2, RIN3, RIOX1, RIPK3,
RLIM, RNASE4, RNASE6, RNASEL, RNASET2, RNF114, RNF128, RNF149, RNF19B, RNF2, ROCK2, RPL10, RPL10A, RPL13, RPL18, RPL18A, RPL23, RPL24, RPL29, RPL3, RPL30, RPL7A, RPL8, RPLP0, RPLP1,
RPLP2, RPS11, RPS25, RPS27A, RPS29, RPS3A, RPS4X, RPS6KA1, RPS9, RPTOR, RRAD, RRAGC, RTN4RL1, RUNX1, S100A8, S100A9, SACK1G, SAMD11, SAMHD1, SASH3, SBNO2, SCAMP2, SCPEP1, SDCBP, SEC24A,
SELENOP, SELPLG, SEMA4D, SENP2, SERINC3, SERPINE1, SERPINF1, SERTAD1, SF1, SF3B1, SGPL1, SH2B2, SH2B3, SH3BGRL3, SH3BP1, SH3BP2, SH3GLB1, SH3KBP1, SH3PXD2A, SH3TC1, SHC1, SIGLECL1, SIPA1, SIPA1L2, SKAP2,
SKIL, SLA, SLAMF7, SLAMF8, SLC11A1, SLC11A2, SLC15A3, SLC15A4, SLC16A10, SLC16A3, SLC16A6, SLC24A1, SLC25A25, SLC25A30, SLC26A2, SLC29A3, SLC2A5, SLC35B2, SLC37A2, SLC38A12, SLC39A4, SLC40A1, SLC4A7, SLC5A11, SLC7A7,
SLC7A8, SLC9A9, SLCO2B1, SLF2, SMAD3, SMAD7, SMAP2, SMARCE1, SMCR8, SNAP23, SNX5, SNX8, SOCS3, SOWAHC, SPARC, SPATA13, SPI1, SPINT1, SPINT2, SPPL2A, SPTY2D1, SQSTM1, SRGAP2, SRGN, SRSF2,
SRSF3, SRXN1, SSH2, ST3GAL1, ST3GAL6, STAB1, STARD9, STAT3, STAT5A, STAT6, STING1, STK10, STK40, STX11, STXBP2, STYXL2, SUB1, SUN2, SUSD3, SUSD6, SWAP70, SYK, SYNGR2, TAB2, TACC1,
TAFA3, TAGAP, TAGLN2, TAL1, TANC2, TAPBP, TATDN2, TAX1BP3, TBC1D1, TBC1D16, TBC1D2B, TBC1D9, TBK1, TBPL1, TBXAS1, TCIRG1, TCOF1, TEC, TENT5C, TES, TESK1, TET3, TFE3, TFEC, TGFB1,
TGFBI, TGFBR1, TGFBR2, TGIF1, TGM2, THEMIS2, TICAM1, TICAM2, TIMP2, TLN1, TLR1, TLR2, TLR4, TLR5, TLR6, TLR7, TLR9, TM6SF1, TMEM119, TMEM132A, TMEM140, TMEM71, TMEM86A, TMEM88, TMOD3,
TMSB4X, TNF, TNFAIP2, TNFAIP3, TNFRSF11A, TNFRSF12A, TNFRSF13B, TNFRSF1A, TNFRSF21, TNFRSF8, TNIP1, TNIP2, TNNI2, TOP1, TOR3A, TOR4A, TOX4, TP53, TPM3, TPM4, TPP2, TRA2B, TRAF3, TRAF3IP3, TRAF5,
TRAFD1, TREM2, TREX1, TRIB1, TRIM16, TRIM25, TRIM47, TRIR, TRPM4, TRPV2, TSPAN13, TSPAN33, TTC39B, TTC7A, TTPAL, TUBA1B, TUBA1C, TUBB6, TUT7, TWF2, TXNIP, TXNRD1, TYROBP, UAP1L1, UBASH3B,
UBE2D3, UBE2F, UBE2I, UBE2Z, UBN1, UCP2, UGCG, ULBP1, UNC93B1, USP12, USP16, UTP3, UVRAG, VAMP8, VASP, VAV1, VMP1, VPS18, VPS37B, VSIR, WAS, WASF2, WDFY4, WDR1, WDR26,
WHRN, WIPF1, WNT10B, XBP1, XIRP1, YWHAH, ZBTB2, ZBTB32, ZBTB46, ZBTB7A, ZC3H12C, ZC3H7A, ZC3HAV1, ZEB2, ZFHX3, ZFP36, ZFP90, ZMYND15, ZNF221, ZNF263, ZNF703, ZNRF2, ZRSR2, ZSWIM4, ZYX
